Gene list: Ligases Myofiber Size Ubr4 GSE126922 1
Species: Mus musculus
Database: Enrichr library RNAseq Automatic GEO Signatures Mouse
Study: GSE126922
Set type: genes differentially expressed between conditions of a GEO RNA-seq study

Up-regulated or higher (250):
Psmc3ip Rnpepl1 Tmem160 Klf9 Vps72 4930453N24Rik Dusp23 Sec61a2 Xirp2 Ncln Popdc2 Scyl1 1810055G02Rik Gm11517 Sap30l Get3 Nr1h3 Ddx49 Znhit1 Endog Cdh4 Rwdd1 P2rx1 Pih1d1 Ubald2
Emid1 Atg9a E2f4 Relt Sbf1 RP23-389K5.5 Schip1 Fn3k Dhrs7b Sox10 Slc33a2 Ints15 Mypop Sun2 Brip1 Ercc6l2 Stt3b Dedd Tnni2 Fbxo9 Ufsp1 Git1 Yars1 Smox Thop1
Snf8 Mapkap1 Ubqln4 Ache Slc38a4 Tecpr2 Srebf1 Slc30a2 Atcay Pgp Tatdn2 Zfp106 Map7d1 Gpatch4 Jph2 Tpgs2 Slc16a3 Prmt7 Csnk1g2 Apobec2 Neto2 Pdf Ubr4 Gm16409 Adgrl1
Ube2ql1 Dmpk Med24 Pla2g5 Pou6f1 Pomgnt2 Atp9a Trim24 Map2k3 Eri3 Mettl22 Rp9 Cnbd2 Gid4 Fzd7 D830039M14Rik Ei24 Zswim9 Ppp1r37 Srp68 Gsk3a Polr2m Zfp777 B4gat1 Pbld2
Spns2 Isy1 Nenf Map2k2 Kcnj11 Tab2 Kdm8 Rnps1 Fam220a Bud23 GM17661 P2rx6 Nudt6 Prss55 Ubl7 Mcm2 Dnajc21 Tmem134 Rnf126 Ndufaf6 Tnfaip1 Ppm1a Macrod1 Katnb1 Gemin7
Fer1l5 Egflam H4c8 Twnk Pomt1 Rapgef1 Cav3 Ccdc124 Tafa5 Tesk1 Ppp1r14b Ctdsp1 Lage3 Eif2s2 Syt11 Tcof1 Exosc7 Inpp5a Rtn2 Ilrun Acot7 Lrp3 Mapk9 Thtpa Hikeshi
Vamp1 Slc35h1 Dab2ip Hdgf Map3k10 Snrpd2 Mbd3 Pomgnt1 Abhd17a Ccz1 Zbtb47 Aen Amd1 Snap29 Elp3 Gm10382 Wdr7 Tnnt3 Rbm24 Kcnc3 Gm7276 Osgep Gtf3a Ttc7b Aimp2
Kmt5a Slc25a47 Dusp19 Gphr 5031439G07Rik Metrn Dohh Ints1 Sgca Abcb4 Wfdc1 Lbx1 Fkrp Egln2 Pip5k1c Gm8424 Sil1 Clybl Akt1s1 Sh3bp5l Zmiz2 Hr Cops6 Sac3d1 Aip
Prkca 1700037C18Rik Arhgap10 Dusp14 Bap1 Ccdc91 Nol12 H4c9 Gm6210 Unc5a Rrp7a Dexi Dennd4b Lrp2bp Bscl2 Zmynd19 Neurl2 Cacng7 Vtn Bphl A430005L14Rik Akr7a5 Rtl8b Top1mt Kcnf1
Mafa Qtman Pradc1 Rxra Timm8b 1700001O22Rik Cuta Ccm2 Ulk1 Ltbr Ears2 Exoc4 Zdhhc8 5730409E04Rik Rnf220 Snrpn Arhgef9 Pgam2 Emc8 Mapkapk5 Cimap1d Anp32e Rbfa Camta2 Antkmt

Down-regulated or lower (250):
Gna13, Jup, Madd, Psma1, Lrwd1, Ankrd10, Arf5, Eif2s3y, Socs4, Cyria, Zfp715, Trip4, Midn, Setd5, Marveld2, Snx10, Rab3ip, Klhl28, Map3k14, Lyrm2, Dusp4, Zfyve16, Canx, Krt8, Zfp398,
Tvp23b, Aif1l, Chd1, Btla, Atp13a3, Atp13a4, Sln, Dhrs11, Aftph, Entpd5, Sp3, Pstpip2, Rp2, Nfe2l2, Taf9, Atg12, Ptpn23, Esd, Cyrib, Nsd3, Mapt, Fastkd5, Psip1, Zfp60, Ino80d,
Caprin1, Sde2, Raph1, Tceal1, Snap23, Tgfbr1, Zfp266, Aldh3a1, Myh14, Lgals8, Pals1, BC005561, Kbtbd7, Rbbp4, Mdm4, Fubp1, Tesmin, Stat5a, Copb1, Sestd1, Phip, Sik1, Cap2, Ap3b1, Gsr,
Zfp142, Synj1, Txnl1, Dmxl2, Washc4, Tgs1, Arpp21, Lpin2, Sacs, Gca, Tbc1d23, Herc4, Igdcc4, Casc3, Nras, Polr3b, Rnase1, Rhobtb1, Setdb1, Chordc1, Zc2hc1a, Id2, Gan, Rb1, Trmt6,
Ptpn14, Nbr1, Gfpt1, Ikbkb, Atxn3, Rrad, Atp6v1a, Psma5, Rab27a, Igfbp2, Kcnk2, Mmel1, Ctdspl2, 2610021A01Rik, Irgm1, Mvp, Usp45, Gadd45a, Ces2c, Hgs, Hnrnpa1, Igfn1, Fam98a, Plekha5, Eme2,
Pgd, Cat, Nabp1, Nkiras2, Ccar1, Slc49a3, Zfp322a, Acbd3, Wdr20, Sh2d4a, Ampd3, Ube2t, Tnfrsf23, Plaa, Zscan29, Mob4, Hmgn2, Gss, Fbxo30, Phka2, Rnf38, Parp4, Taf1b, Cbr1, Ralgps1,
Gdnf, Hes6, Zfand6, Ccdc88a, Zup1, Zbtb20, Fbxo24, Usp22, Ppfibp2, Jmjd7, Ankrd12, Prr32, Per2, Ppil4, Iqcc, Mib1, Klhl5, Tbc1d31, Hip1r, Zfand1, Eid1, Snx4, Ube2z, Stam2, Klhl9,
Rab33b, Gzma, Akirin1, Matr3, Ubxn4, Pdzd11, Cxcr6, G430049J08Rik, Hook3, Fbxl2, Llgl1, Smc5, Atat1, Ppargc1a, Ranbp9, Nufip2, Txlng, Erbin, Hsp90aa1, Marchf7, Lmo7, Nvl, BB114814, Serp1, Myf6,
Rnf2, Kndc1, Gramd1a, Armcx3, 1110059E24Rik, Mcph1, Sh3d19, Nfat5, Gm12397, Nt5dc1, Ptpn2, Nsd2, Zkscan8, Clca1, Gdi1, Septin2, Cdk5rap1, Rsf1, Trim63, Tef, Sec22c, Camk2d, Kif3a, Sfpq, Uty,
Stx7, Rbm5, Khsrp, Krt18, Pogz, Gm12185, Ssb, Kdm4c, Trrap, Rel, Atp6v1h, Far1, Gtf2e2, Smg1, Dusp11, Resf1, Col19a1, Cdkn1a, Cyp4f39, Psmc6, Eaf1, Ptpn12, Abi1, Lig4, Arl6ip5
